Experiment: ZNF253 SIRNA MCF7 HUMAN GSE79586 RNASEQ UP
Species: Homo sapiens
Database: ChEA3 benchmark signatures
Content: genes that go up after a single transcription factor is knocked out, knocked down or overexpressed (GEO study)

Genes (177):
ACSL3, ACTR2, AHNAK, AIF1L, AKAP9, ARCN1, ATRX, AZIN1, BAZ2A, BIRC6, BLOC1S6, BMPR2, BPTF, CALM1, CAP1, CASP14, CBX5, CD24, CERS2, CHD3, CHMP3, CLTC, CMBL, CPNE3, CSDE1,
CUX1, DCAF7, DDX6, DHRS2, DSP, DYNC1H1, EEF1A1, EEF1G, EEF2, EEIG2, EIF3E, EIF4A2, EIF4B, EIF4EBP2, EPB41L5, ERBB3, FAM120A, FAM91A1, FUBP3, GALNT18, GAPDH, GATA3, GOLGB1, GRB2, GREB1,
GSE1, GTF2I, HACD3, HIPK1, HLTF, HUWE1, JPT2, KDM5B, KIAA1191, KMT2D, KRT18, LDHA, LPP, LRBA, MAGED2, MAL2, MAVS, MBTPS1, MCCC2, MED13, MGST1, MOB1A, MT-CO1, MTHFD2, MTRNR2L12,
NACA, NAP1L1, NBPF14, NCOA3, NEDD4, NRAS, NUCKS1, PABPC1, PANK3, PDCD4, PGK1, PLK2, PRDX3, PRKDC, PRLR, PRRC2B, PRRC2C, PRXL2A, PTPRF, PXMP2, RACK1, RAP1B, RHOBTB3, RNF213, RPL10A,
RPL11, RPL12, RPL13A, RPL14, RPL15, RPL17, RPL21, RPL22, RPL23, RPL23A, RPL26, RPL3, RPL30, RPL32, RPL36AL, RPL37, RPL37A, RPL39, RPL4, RPL5, RPL6, RPL7, RPL7A, RPL7L1, RPL9P8,
RPLP0, RPS15A, RPS17, RPS18, RPS2, RPS20, RPS23, RPS24, RPS25, RPS27, RPS27A, RPS3, RPS3A, RPS4X, RPS6, RPS7, RPS8, RPSA, RRM2B, RSL1D1, SCRN1, SEPTIN6, SFXN1, SLC22A5, SLC7A2,
SMG1, SOD2, SRRM2, STAG2, STAU1, SYNE2, SYTL2, TANC2, TDG, TFPI, THAP12, TOP1, TOP2B, TRIQK, TRRAP, TTC3, UBE2H, UBR4, UBR5, USP22, YBX1, YME1L1, ZC3H11A, ZFHX3, ZKSCAN1,
ZNF217, ZNF253
